Gene list: Pdgfb-Expressing Mscs Engraftment Immunodeficient GSE113857 1
Species: Mus musculus
Database: Enrichr library RNAseq Automatic GEO Signatures Mouse
Study: GSE113857
Set type: genes differentially expressed between conditions of a GEO RNA-seq study

Up-regulated or higher (250):
Ackr3, Flrt2, Galntl6, Dlx2, Cntn4, Bhlhe22, Rapgef4, Wwtr1, Lrrc4c, Pdzrn3, Nefl, Glul, F13a1, Basp1, Ppfia2, Notch3, Nptx2, Negr1, Smarca2, Vegfa, Gm5855, Ralgapa1, Arap2, Lrrc17, Cpe,
Sorcs3, Csmd3, Lgmn, Mef2c, Adcy2, Nnt, Kdm3a, Col11a1, Dipk2a, Nalcn, Slit1, Ggh, Srcin1, Sulf2, Gpi1, Rfx3, Cfhr1, Mpped2, Zbtb10, Dchs1, Tomm34, Brsk1, Hoxb3, Tia1, Hmgn3,
Mbnl2, Epha4, Srd5a3, Heatr5b, Angpt1, Slc22a23, Nefm, Gpi-ps, Pex5l, Gria1, Pax6, Got1, Lmo4, Tmem229a, Hoxa10, Gulp1, Csmd1, Map1a, Pak3, Vcan, Cbln2, Pcdh9, Ogdhl, Pgm2, Cep170,
Jag1, Tgfbi, Adamts1, Cenpf, Nr2e1, Hmcn1, Mex3b, Gabpa, Lancl1, Pcdh11x, Nalf1, Grm1, Grid2, Gm16399, Pan2, Agl, Sostdc1, Gm16439, Slc22a17, Ptprd, Col2a1, Pcdh20, Zfhx4, Prss12, Adgrl3,
Col4a2, Gm13771, Adgrb3, Hspb2, Cryab, Crtac1, Arhgap21, Fn1, Tnrc6c, Kif26b, Pcdh18, Hoxa9, Rpgrip1l, Tfap2b, Reln, Gria3, Cntn3, Enc1, Clec11a, Pkia, Obscn, Zfp503, Pak1, Bcl11b, Wsb1,
Marcks, Col14a1, Gm4707, Acss3, Lamb1, Isoc1, Cdh11, Stc1, Uqcrc2, Pou3f2, Fnbp1l, Anks1b, Ivns1abp, Twist1, Tlx1, Wipf1, Ndrg2, Atp8a1, Nrep, Dact1, Ttc14, Dlx1, Dsel, Gphn, Lsr,
Map2, Eno1, Dipk1b, Megf10, Ntn1, Magi1, Chp2, Zeb2, Atp5f1a, Col4a1, Pde11a, Aldoc, Ppm1k, Csrnp3, Kcnk2, Hoxc4, Nell1, Cxcr4, Gba2, Gja1, Klhl29, Cadm4, E130308A19Rik, Slitrk5, Vgll3,
L3mbtl3, Fam162b, Ptprc, Pam, Id2, Rab6b, Trp53bp1, Trim2, Pccb, Atp5f1b, Chrm3, Rarb, Col9a3, Hdgfl3, Lhx9, Snrpn, Hace1, Itgbl1, Mcf2l, Afap1l2, Mllt11, Epb41l3, Robo1, Ddr2, Hoxb4,
Hoxa7, Fbxo21, Pfkm, Myh15, Pcdh10, Kcnt2, Rnf130, Gabarapl1, Gpx7, Hecw2, Fez1, Pkp4, Chsy3, Fstl5, Mme, Rgmb, Ednrb, Aco2, Mdh1, Fgf12, Hoxa3, Hoxa2, Atp1b2, Hoxc6, Itgav,
Prxl2a, Scube2, Zfp532, Shank1, Alcam, Rab6a, Zmym4, Tmeff2, Zfp536, Gm33707, Uqcrc1, Kcnn2, Fut8, Dnajc6, Slc6a8, Cox6b1, Ppargc1a, Ppfia4, Ankra2, Ptpro, Celf2, Exoc2, Lin7a, Sstr1, Hs3st5

Down-regulated or lower (250):
5031439G07Rik, Acly, Actb, Actg-ps1, Actg1, Actg2, Actn1, Actr3, Adamts4, Adamts9, Adarb1, Ahnak, AIM1, Aldh1a3, Anpep, Anxa1, Anxa11, Anxa4, Arhgap23, Arrb1, Ass1, Atp6v1c1, Atp8b1, Azin1, Bag3,
Brinp1, Calm1, Calr, Camk1d, Cap2, Capn5, Cav1, Cavin1, Cavin3, Ccnd3, Cd24a, Cd44, Cd9, Cldn11, Clic1, Cnksr3, Cnrip1, Col1a1, Col4a5, Col5a2, Col8a1, Cpne3, Crim1, Crispld1, Csk,
Csrp1, Csrp2, Dhrs3, Dlk1, Dll1, Dnajb1, Dock2, Dock9, Dst, Dstn, Dusp1, Dusp4, Dusp6, Efna5, Egr1, Ehd1, Ehd2, Ehd4, Ehf, Eif4g1, Eif5a, Ell2, Elovl7, Eogt, Etl4,
Ets1, Fads2, Fam241b, Fbn1, Fhl1, Fjx1, Flnb, Fos, Fosl2, Fzd8, G6pdx, Gas7, Gata3, Gm2423, Gm5424, Gm7823, Gpat3, Gpc4, Grk5, Gsn, Gspt1, H2-T25, Has3, Hck, Hdlbp,
Hmga1, Hspa5, Htr2c, Ifitm1, Igf2bp2, Igfbp7, Igsf8, Inf2, Iqgap1, Itga3, Itga4, Itga5, Itga6, Itpr3, Jak1, Jun, Kl, Kremen1, Krt18, Ldlr, Lgals1, Lgals3, Lgi2, Lmna, Loxl1,
Loxl2, Lratd2, Lrig1, Lrp8, Lrrc59, Maf, Map4, Mapkap1, Mdga1, Mest, Mitf, Mmadhc, Mtss2, Mvp, Myh9, Myo18a, Myo1b, Myo1c, Myo6, Myo7a, Myof, Nav1, Nckap1l, Nedd4l, Nfix,
Ngef, Niban2, Npas2, Nptn, Nr3c2, Nrgn, Nxn, Pabpc1, Pbx3, Pcdh7, Pde7b, Pdgfa, Pdgfb, Pfn1, Phlda2, Phldb2, Piezo1, Pik3cd, Pkp3, Plec, Plpp3, Plxna1, Plxna2, Ppib, Ppp2r2a,
Ppp2r2b, Ppp2r2c, Prex1, Prkca, Cap1, Pten, Ptgs2, Ptprm, Ptpru, Pxn, Pygl, Rap1b, Rbm24, Rdh10, Rgs3, Rps6ka3, Rrbp1, S100a10, S100a4, S100a6, Samd4, Scg2, Sema3c, Sema5a, Sema7a,
Serpinb13, Serpinb3b, Serpinb6a, Serpinh1, Shc1, Shox2, Slc16a1, Slc1a1, Slc1a5, Slc6a9, Slc9a6, Slco3a1, Slmap, Smarca1, Smoc1, Sorl1, Sparc, Spats2l, Spry2, Srpx2, Sstr2, Stat6, Stk10, Stk39, Suco,
Tacc2, Tagln2, Tanc2, Tead4, Tenm2, Tiam1, Tll2, Tmtc1, Tmtc4, Tnc, Lcp1, Traf3, Trpc7, Tspan15, Tuba4a, Ubash3b, Uck2, Unc13d, Unc5c, Vim, Xbp1, Ywhaq-ps3, Ywhaz, Zdhhc2, Zfp36l2
